# Sost KO mouse GSE44325 sample 2261

Organism: Mus musculus
Source: Enrichr library Gene Perturbations from GEO
Set type: genes differentially expressed after knockdown, knockout, mutation or overexpression of the named gene
Resource: http://www.ncbi.nlm.nih.gov/geo/

Up-regulated or higher (293):
6430706D22Rik, Rpl10, B230354K17Rik, Cox6a1, Tubb5, Hnrnph1, Gm10269, Hoxa9, Serbp1, Clmp, Rps27a, Bod1, Dpy30, Ndufc1, GM2818, Swi5, Ptges3, Chchd2, Ndufa1, Bex3, LOC100505088, Ssna1, Grcc10, Vcp, Top1,
GM3601, Sec61g, Ndufa6, Gm13430, 9630010G10Rik, Rpl13, Rps29, Rbm45, Odc1, Hpf1, Tma7, Eid2, Eif3i, Nek9, Id1, Dynlt1a, Pnisr, Selenoh, Lbr, Snhg8, Ndufb5, Rps23, Cmas, Zranb2, Cbx3,
Ptp4a2, Gm5526, Ddx17, G3bp2, Klhl9, Hspa8, Rnf7, Bnip3, AI503316, Ctbp1, Nudcd2, Ist1, Ccar1, Pmaip1, Ccnl1, Sumo2, Wdr45b, Slc2a3, Ndufa7, Xist, Rab5if, Dctpp1, Ddx3x, Rpl27a, Rps28,
Actb, Tmem147, Nop58, Sub1, Tceal9, Magoh, Zkscan3, Sumo1, Rps14, Rpl31-ps12, Yeats4, 2610319H10Rik, Dkc1, Eif5a, Tpm4, A430108E01RIK, Rpl23a, Macroh2a1, Zcrb1, Dnm3os, Ptma, Celf1, Chchd1, Srp9, Ccnd1,
Cse1l, Tmem181b-ps, Gm3150, Ivns1abp, Lsm5, Coxfa4, Rbm3, Eif1b, Hnrnpl, Cks1b, Rpl22, Selenok, Srp54a, Snhg6, Pabpn1, Fnbp1l, Noazfp, Pgk1, Lmnb1, Ptprf, Mapk1ip1l, Tmem230, Eef1b2, Rp9, Ncbp1,
Rgp1, Ppia, Ctcf, Rps9, Ddb1, Pabpc1, Matr3, Evi5, Zbtb35, B230214O09Rik, Stk25, Atp5pf, Tmem256, Hnrnpa2b1, Erdr1x, Alyref2, Arglu1, Nckap1, Bex2, Pdcd5, Brd4, Rpl26, Rasl11b, Dbi, Rps27l,
Gm3373, Coq2, Tbca, Fau, Polr1d, Emc2, Hoxd10, Rps24, Rpl37rt, Rpsa, Paip2, Mirlet7d, Gm19544, Ccp110, Cetn3, Eif4g2, Ints6l, Gm5805, Eif4a2, Ehmt1, Gm12191, Sptssa, Morf4l2, Srsf7, Elovl5,
Zfp760, Siva1, Chordc1, Sarnp, Slc35b1, Srp19, Crabp1, Snhg4, Nop56, Shcbp1, Gm10221, Snord47, Hspa5, Cops9, Hdac2, Gng5, Atp5mc3, Hnrnpa3, Aurkaip1, Tmem234, Tpt1, Gas5, Zbtb18, Pnp, Sp3,
Rpl31-ps17, Pcbp1, Cox8a, Snord104, Cox6c, Rpn1, Cyb5a, Abracl, Hmgn2-ps1, Dancr, Casp8ap2, Basp1, Tmsb4x, GM19558, Tuba1b, Rpl5, Manf, Nup107, Morf4l1-ps1, Sertad4, AI314760, Ppib, Sod1, Glo1, Snrpg,
Pik3cd, Rpl13a, Kdelr2, Eif2s3x, Vgll4, Rpl11, Ndufv3, Rplp1, Rps21, Snrpe, Nrep, Mat2a, Snrnp40, Rian, Meg3, Set, Dynll1, Gm2897, Rps2, Birc2, Glod4, Cstb, Tomm20, Atp5pb, Hmgn1,
Dctn3, H2ac23, Cbfb, Rnf149, Mir17hg, Ccnd2, Ssrp1, Dazap1, Bub1, Rnf145, Rpl36a, Pop4, Cdk8, Calr, Kdm3a, Mir100hg, Wdr82, Nxt1, Rps18-ps6, Smc4, Mex3b, Prdx1, Rab5c, Atp5mf, Clk1,
Hnrnpa0, Chtf8, Ube2e1, P4hb, Snrnp27, 1110038B12Rik, Mki67, Arpc2, Luc7l3, Asb4, GM19420, Ndufs6, Dusp6, Zfp275, Sox11, Wsb1, Ppig, Cnep1r1

Down-regulated or lower (307):
1110004F10Rik, 2610524H06Rik, 6820431F20Rik, Aamp, Acat3, Actc1, Actg1, Adat2, Adnp, ADSS, Ahcy, Alas2, Amot, Anapc2, Anapc5, Ap2m1, Arf4, Arhgdia, Arid1a, Arl2bp, Arpc4, Ash2l, Atp5f1b, Atp5pd, Atp5po,
Atp6v0d1, Banf1, BC094435, Bckdhb, Blmh, Bsg, Bud31, Bzw1, C1qbp, Ca2, Capn6, Capns1, Caprin1, Ccna2, Ccng2, Ccni, Cct8, Cdc37, Cdc42, Cdh11, Cdk4, Cdkn1c, Cfl1, Col2a1, Col3a1,
Col5a2, Cops2, Copz1, Cpe, Csnk1d, Csnk2b, Cst3, Ctnnb1, Ctxn1, Cxcl14, D17H6S56E-5, Dbn1, Dcakd, Dek, Dlk1, Echs1, Eef1a1, Eef2, Efhd2, Ehmt2, Eif3d, Eif3f, Eif3g, Eif3h, Eif3j1,
Eif4a1, Eif4a3, Eif4b, Eif4e, Eno1b, Erh, Fat1, Fbln1, Fdps, Fkbp8, Fstl1, Fth1, Fus, Gapdh, Gdi2, Get3, Gipc1, Gm10268, Gm10709, Gm16374, Gm2223, Gm4076, Gm5643, Gnb1, Got1,
Gpbp1, Gpi1, Gpx1, Grb10, Gstp1, H1f0, H1f10, H2ax, H2bc13, Hadha, Hars1, Haus1, Hba-a1, Hba-x, Hbb-b1, Hbb-bh1, Hmga1b, Hmgb1, Hnrnpab, Hnrnpf, Hnrnpu, Hoxd13, Dap, Ifitm2, Ift46,
Igfbp4, Immt, Ireb2, Islr, Isyna1, Itm2a, Jpt2, Kars1, Klra18, Lamtor1, Laptm4a, Lgals1, Limd2, LOC100048552, LOC100503055, LOC100503721, LOC100504949, LOC630855, Lpar1, Lrrc59, Lsm2, Lum, Lxn, Mab21l2, Macroh2a2,
Map1lc3b, Ebf3, Mdh2, Mdk, Mest, Mfap2, Mfap4, Mlf2, Mrfap1, Mta2, Psap, Mtch1, Mtm1, Myl1, Myl12a, Naca, Nars1, Ncoa4-ps, Ndufa8, Nedd4, Net1, Nme2, Nnat, Nsfl1c, Nt5dc2, Nucleolin,
Oaz1-ps, Pafah1b2, Pcbp2, Pcdhga10, Pcna, Pdgfra, Pdia3, Peg3, Pfkl, Pfn1, Phpt1, Pitpnb, Pkm, Plagl1, Ppm1g, Ppp1ca, Ppp2r1a, Ppp4c, Ppp5c, Prkar1a, Prmt1, Prmt5, Prpf8, Cap1, Psmb7,
Psmc3, Psmd8, Ptbp1, Pttg1, Rab18, Rac1, Rap1b, Rbbp4, Rcn3, Rfk, Rhob, Rhoq, Rnaset2a, Rnd3, Rnf4, Rpa1, Rpl10a, Rpl14-ps1, Rpl17-ps10, Rpl18, Rpl18a, Rpl32, Rpl36, Rpl36al, Rpl37a,
Rpl4, Rpl7, Rpl7a, Rplp0, Rpn2, Rps15, Rps16-ps2, Rps27rt, Rrm1, Rrm2, Rrp1, Rsl1d1, Ruvbl2, S1pr3, Saraf, Sars1, Scd2, Scpep1, Sdhc, Selenop, Selenow, Serinc1, Serp1, Serpinh1, Sf3a2,
Sf3a3, Sfr1, Shoc2, Smad2, Snrpa, Snrpc, Snrpd2, Add1, Srsf2, Srsf5, Stip1, Sulf2, Supt16, Syncrip, Tbrg1, Tcea1, Tcp1, Tdg, Tecr, Tgfbi, Tgif1, Timm17a, Tle5, Tmem131, Tmem98,
Tmsb10, Tomm40, Tpm1, Trim28, Trmt112, Tubb2a-ps2, Tubgcp2, Uba1, Ubb-ps, Ubc, Ube2c, Ube2d1, Ube2d3, Ube2l3, Ube2n, Ube2v1, Uqcrb, Uqcrc1, Vdac2, Vim, Wdr1, Wdr83os, Ykt6, Ywhae, Ywhah,
Ywhaz, Zcchc3, Zfhx4, Zfp146, Zfp362, Znrd2

Study: GSE44325
